Set: CIT knockdown 96h HA1E
Species: Homo sapiens
Database: Enrichr library L1000 Kinase and GPCR Perturbations
Set type: genes differentially expressed after knockdown, knockout, mutation or overexpression of the named gene
Resource: https://clue.io/

Up-regulated or higher (300):
EEF1D, CSNK1D, SEMA3B, DHX40, ADAM29, ATXN3L, HSD3B1, PTGES, CCNC, EIF3A, LILRA2, MCAT, LOC284244, FAM204A, SPATA1, HCG4B, DTWD1, IFNA1, ANKMY1, NTF3, SPO11, PAX3, MGC2889, ZNF440, PAPOLB,
LMAN2, PARVB, LOC100131298, BNC1, INSL5, MTNR1A, CCDC51, ETFA, GNRH1, AP4E1, LRIF1, DHX35, LCOR, SLC25A30, ARFGAP3, CSGALNACT2, STAMBPL1, APC, CFAP43, ACTN2, PTPN12, CRISP1, S100A12, RAD1, FHL3,
ACOXL, CDON, ATF4, VPS53, ST14, FLT1, SPAG11B, ZNF573, LOC100287387, NBR2, ZNF343, ST3GAL6, TBC1D22B, RNASEH2B, NR2C2, CAVIN1, HOXA2, HRH4, INTS11, TBC1D1, MCHR1, CBX8, SNHG20, WASL, BTBD18,
ZNF780B, ZNF395, TMEM231, MCPH1, TP63, RARS2, OR2B6, MYH7B, UGT2B4, CDADC1, PITPNM3, LOC100128640, ARHGAP35, SERPINI2, ADGB, USP49, NUP62CL, TAS2R16, CTAGE1, CYRIB, GTPBP10, CDY1, XCR1, MAGIX, ZNF471,
TF, DLG2, SEPTIN6, NPVF, IST1, PTENP1, C10orf95, NTNG1, PLCH1, SLC68A1, NFATC4, SMR3A, CEP41, RAB40A, HS3ST2, TP53AIP1, CYSLTR1, TRPC3, SPATA31F2P, LINS1, TNFSF11, HCRTR1, KCNK13, SRY, GPR137,
EPPIN, PI4KB, DNAI4, CENPN, USP29, ZNF667, P2RY1, FLJ13224, CYP2F1, ONECUT2, FAM13C, TRAF3, CAMK1D, HEXA-AS1, VPS8, DIO1, METTL16, CATSPERG, KLHL9, ADGRV1, RRP7A, ELOA2, LCP1, MEOX2, SLC25A23,
NRDE2, ACTR8, B3GALT5, ASB13, ALOX5, GARNL3, ACTL6A, ITIH3, USP36, CCNB1, PURG, LY6G5C, CRY2, EDEM1, CFAP44, ATRX, SLC4A10, ASPHD1, SORBS2, CAPN11, OR12D3, WRNIP1, TSKS, RPL7, WBP11,
NUP54, PDHA2, PYY, ZNF358, CASS4, DNAJC3, CSTA, SETD2, PELP1, PER2, SEMA6C, ADAM7, KPNA6, GPR85, TIPRL, ZFP2, FMO5, TXK, TAF4B, LOC729799, APOD, EMC7, IFT56, CREB3L1, TCOF1,
DAPK1, PRKG1, DNAI7, INSL6, CPLANE1, PHLPP1, FBXL8, ERI3, YBX3, PARPBP, RNMT, TLL1, CYB561, IKZF1, MAPK4, AFAP1, ATG2A, POLD4, RPS3A, TAS2R8, LHCGR, URB1, GREM2, XPNPEP1, GPATCH2,
ZBTB7C, IL4, KIF25-AS1, GALK1, OPN1SW, THPO, GLP2R, LINC00474, EPHA3, INVS, PROC, CXCL2, GP5, NCF1C, CSPG4, AGBL2, DNAI1, CFAP46, CENPC, NOL10, SNAP29, RRP12, FBXO4, ARHGAP28, SPAM1,
FAM50A, ZPR1P1, HMGA2, PAQR5, GCM2, EBF2, EEA1, DENND5B, ATP8A1, CDH19, PPP4R3A, LFNG, DKFZP434C153, TACR3, PARP16, AGGF1, TTC22, ZNF41, ZNF695, MTFR1, FRMD4B, IKZF3, PARK7, SLC1A4, MTMR7,
HLA-DRB4, UGDH, NAA40, NR0B2, OR7A10, LYRM9, NR5A1, CNIH1, LRRC23, IFNA2, VPS39, PPEF2, AMELX, SMIM2, IFNA5, S1PR5, IL12B, RAD21L1, SRI, DUSP21, FLJ21369, HSD17B1, SPATA6L, MBNL3, SERPINC1

Down-regulated or lower (300):
TSR2, BRAF, B4GALNT1, PAK4, PRSS22, EPHB2, EXPH5, DYNC1LI1, STUB1, HTR7P1, SPAG7, NRDC, MYH14, NR1I3, BCAN, PROP1, KCNK10, NR3C1, LRRFIP2, LOC79999, CSF2, PSG7, LENEP, PHOX2B, MED16,
TRAM1, SMG8, WDR77, PEA15, CELSR3, HCFC1, FAM153A, SYNGR3, PFKFB4, MIER2, BACH2, RNF115, ZNF79, TEX13B, FUT8, DNAJA4, ZSWIM8, CHRNG, RNF185, PYCR1, ATP9B, INKA2, GRIN2B, RAB11FIP3, STIL,
CDC20, TNFRSF21, CEACAM3, IL13, VPS45, GPR31, STXBP2, GPR45, SCAND2P, FGF23, FXR2, TNK1, RGS3, ASIC4, TUB, FRAS1, PPP1R12A, TTC23, CD180, KRT8P12, RAD51D, PLEKHA8P1, CACNA1I, MUC8, SLC39A1,
SPRR2C, PSG1, CHRNB2, GMPS, SUCLG1, HOMER2, SOCS7, RARRES2, ZC3H7A, LINC01963, ADAM9, ARAP1, NIPAL3, KIR2DL2, AKAP5, CDH6, TBL1Y, SSX7, SARDH, AMT, AAAS, COX10, FAM131B, COMMD3, COL18A1,
KCNQ2, FBL, TBR1, COA7, MC1R, AQP6, SEMA4F, ZBTB7B, SPP2, RAP1B, ZNF592, HNRNPC, HLA-F-AS1, PPP1R17, HSPA4, ADGRG6, ELOVL1, TOR4A, FARSA, EPHX3, GFOD2, CNTFR, SNAP91, CTDSP1, DHDDS,
ADAM19, ACKR5, KRT9, CDH15, PIGV, FUBP3, BAZ2A, SLC37A4, TAAR3P, PMS2P1, MPPED1, KLF17P1, RPL7A, ASAP3, CHMP1A, RNF5, CCDC134, HOXC5, GPR21, INPP5K, SPART, PPFIA2, ANXA2P3, CTNNA3, FCGR2C,
PPIH, ST6GAL1, GCGR, DRP2, ERBB3, LSM14B, ZNF335, PISD, LILRB2, ZNF133, BOP1, RHBDD3, PQBP1, KANK2, KCNJ5, C1QA, TSPAN9, OVGP1, CACNA1H, RFWD3, IPPK, ACSM3, LIMS3, ACADVL, GFRA3,
SLC39A2, CREBBP, SSNA1, ATG13, ALOX12P2, ZNF280A, YAP1, PI4KA, DST, PLCB4, PADI1, BMI1, ZNF208, PYHIN1, KRT36, EZR, ABCC10, KLHL25, SETD1B, CCKAR, LOC100129648, EMX1, ZBTB22, CDKN2A-AS1, CHRNA10,
DLX6, NKTR, TXNDC15, PLA2G6, TRPV4, PAGR1, SPRED2, COL4A1, ZFYVE9, PHLDB1, BRF1, SLC22A14, CDR2L, KRT3, CD40, KCNC4, HLA-DMB, ZNF3, LINC01565, PRKAR1B, SCUBE3, NPFFR1, DNAJC1, APC2, FOLH1B,
LOC730227, PTAFR, DRC9, HNF1B, HLA-DQA1, TBX6, TEAD1, EEF1AKMT2, DKFZP434A062, PGLYRP4, XCL1, ASL, SSX3, POLDIP3, LMNA, PITX3, SLC38A1, CLN6, WNT6, STOML2, CLDN17, DNAJC22, SLC52A2, PPP2R5E, FANCE,
PTGER1, GMEB1, FASLG, MED31, SLC22A13, ASMTL-AS1, GNRH2, CRYBG2, ABTB2, SELP, YEATS2, PPP2R5A, SLC6A11, F2RL3, GRIP2, DOCK9, TAGLN, SPRING1, SLC26A1, CCDC87, AMIGO2, EDC4, DRD2, WNT8B, KSR1,
PCNX2, RENBP, STAC, FLRT3, FOLH1, CDC42EP2, PCBD1, GJA8, PRR34, INPP5J, RPL22, MEIS1, WDR59, LRRTM4, EHD4, LRFN4, EEF1G, FGF6, POMT1, CNTN2, GRM1, SCGB1D2, CTCF, SLC6A5, HECW1
